LJP009 A375 24H-CC-401-3.33
Homo sapiens, Enrichr library LINCS L1000 Chem Pert

Set type: genes differentially expressed after treatment with a drug or compound
Resource: https://clue.io/

Up-regulated or higher (56):
H2BC12L DDB2 LIG1 ACTA2 IGHM EFEMP1 LRP4 MXRA5 TFF1 ZMAT3 TCTA EPB41L3 NUDT4 H2BC8 RPS27L CCN3 HBEGF H2BC5 RHOV ADIRF FDXR TARP ME1 PTN AEBP1
VDAC1 CDKN1A KRT7 GADD45A H2BC9 MXRA7 CRISPLD2 SESN1 IRS2 ZEB2 POSTN DDAH1 SPRY2 KAZN H1-2 ZW10 TTN TPD52 VAMP8 S100A10 TPM1 NOTCH2NLA CH25H CELF2 TOB1
NSG1 H2BC12 IL1R2 ABAT XIST CRYAB

Down-regulated or lower (53):
AK4 BCL2A1 BCL6 CA12 CCL5 CD36 CD74 COL1A2 COL4A2 COL6A1 COL6A2 CRABP2 CRLF1 CSRP1 CST1 CXCL1 CXCL14 DNAJC12 ENO2 FAM162A GBP1 GRIA2 HLA-DQA1 IDO1 ITPR1
KCNMA1 LTB LYZ MAN1A1 MAN2A1 METRN MLLT11 MMD NDRG2 NRGN PF4 PLPP3 PPIC PTK2 RGS4 RTN1 SAT1 SELENOP SERPINA3 SH3BGRL SOD2 SRGN TBC1D9 TM4SF1 TMEM45A
TNC TUBB2A WFDC2
